Fluocinolone Acetonide-2.5 mg/kg in Corn Oil-Rat-Kidney-3d
Rattus norvegicus, Enrichr library DrugMatrix

Set type: genes differentially expressed in rat or human cells and tissues after a compound
Resource: https://ntp.niehs.nih.gov/drugmatrix/

Up-regulated or higher (326):
Itgav, Sts, Auh, Glul, Nlrp6, Cxcl11, Ndufa5, Mrps7, Atad3a, Eif2s2, Mrpl17, Etnk1, Acp2, Tmem252, Dgat2, Phb2, Wls, Stx7, Fam120a, Mfge8, Tpt1, Aldh3a2, G3bp2, Ftcd, Vnn1,
Nat8f3, Mrps35, Cox18, Tspan3, Rpl10, Decr1, Alb, Slc13a2, Chmp5, Atf3, Atp6v1f, Ethe1, Ifrd1, Mif, Gars1, Nr1h3, Eci3, Smpd1, Pnrc1, Degs1, Rps6kl1, Tmem82, Selenop, Vegfa, Nme2,
Sds, Pnpla2, Hp, Dnajb9, Wdr12, Pxmp2, Sccpdh, Txndc12, Ankrd13c, Pmvk, Ovca2, Ldhal1, Lyplal1, Cipc, Slc4a4, Ahcy, Chchd4, RGD1561181, Fam107b, Mrps18b, Slc25a3, Rps10, Gclm, Mgp, Sar1b,
RGD1564906, Sult1a1, Ndfip1, Acsf3, Sdhb, Rps20, Churc1, Plin3, Sptbn1, Cisd3, Comt, Cib1, Hspa4, Emc3, Upb1, Sephs1, Plpbp, Crot, G6pc1, Pitrm1, Snx5, Ctsd, Chpt1, Mrfap1, Nifk,
Prodh1, Fah, Vmp1, Suclg1, Cbr4, Slc2a5, Papolb, Tns1, Acadvl, Acadm, Usp2, Abcb11, Klf9, Tst, Ipmk, Gc, Bckdhb, Hprt1, Rab6a, Acadl, P4ha1, Hspe1, Slc37a4, Farsb, Litaf,
Mfn1, Eif5, Arg2, Id1, Rnpep, Scp2, Fam20c, Idh3g, Anxa1, Cyp2c11, Pigr, Ndufb11, Bpnt1, Fuca1, Pex11a, Tgoln2, Gchfr, Ndufa3, Psat1, Sephs2, Igfbp3, Cdkn1a, Abcb10, Dpp7, Rab11fip5,
Rps8, Slc25a20, Rraga, Ldha, Klf6, Psma6, Dlat, Atp5mc1, Gldc, Cd63, Slc25a33, Tm9sf1, Hadhb, Mrpl46, Psmd12, Gpx2, Tsc22d3, Ankrd37, Atp5f1c, Slc25a25, Etf1, Ctsh, Cyp4a8, Cldn3, Wdr1,
Pxmp4, Enpp3, Odc1, Lrpprc, Ddc, Gstm1, Gsta3, Calb1, Acaa1b, Kynu, Cd36, Diaph1, Cebpd, Rtl8a, Slc3a2, Gal, Pck1, Timm10, As3mt, Ndufb7, Xylb, RT1-DMb, Fkbp5, Cdhr5, Pgk1, Cdkn1c,
Slc22a5, Itprid2, Psmd6, Rab5if, Gramd1b, C1qbp, Pgam1, Spsb1, Wfdc2, Creg1, Uggt1, Nit1, Arfgap3, Immt, Atp5pb, Mrpl15, Slc27a2, Macrod1, Gnptg, Sod2, Mapk6, Trak1, Arid2, Gbe1, Hopx,
Cxcl10, Gripap1, Rps5, Rnasek, Gp2, Dhdds, Tmem50b, Acox1, Gnmt, Rab17, Hacl1, Etfb, Rexo2, Cyp2e1, Ndufs7, Shmt2, Amhr2, Pttg1ip, Plekhb2, Spp1, Nfe2l2, Hnrnpk, Clcnka, Cryab, Pdia3,
Tsc22d4, Retsat, Cpt1a, Ctsf, Adhfe1, Id2, Ak4, Cdo1, Stard10, Slc2a2, Pyroxd2, Ccng1, Vdac3, Cox5a, Ndrg1, Atp6ap2, Paics, LOC679725, Rps3a, Adh1c, Rarres2, Gsta2, Adtrp, Swi5, Cisd1,
Ppp1r3c, Ppcs, Pbld1, Egln1, Lgalsl, Lama1, Mrps30, Cyp26b1, H1f0, Tor1b, Hdip1, Sdcbp, Ndufs2, Uqcrh, Defb1, RT1-DMa, Psmc1, Psmd4, Mrps31, Ldhb, Ugp2, Ubqln1, Rpl23, Ppif, Atp6v1a,
Mettl3, Cs, Vdac2, Cdv3l1, Manba, Mfn2, Tsku, Acaa2, Slc6a18, Crem, Gamt, Chd1l, Mdh1, Uso1, Ndufa10l1, Bdh2, Atp1b1, Atp6v1h, Fh, Timm23, Mdh2, Gadd45a, Use1, Prps1, Ehhadh

Down-regulated or lower (274):
Aadat, Acsl3, Acsm2, Acta2, Acy1, Adora3, Adprs, Agxt2, Aif1, Akr1a1, Akr7a3, Alad, Alas2, Amacr, Ankrd10, Anpep, Anxa5, Ap2m1, Apcs, Arf4, Arl2bp, Aspa, Atg12, Atp5f1a, Atp5mc2,
Atp5mc3, Atrnl1, Banf1, Baz1b, Bend5, Bkgd, Bnip3l, Bri3, Btf3, C18h18orf32, C1qc, Calm3, Calml4, Camk2n1, Ccdc47, Ccl2, Cd48, Cd74, Cela1, Ces1c, Cfl1, Cltc, Cltrn, Cmbl, Cndp1,
Col4a1, Col4a5, Col6a3, Copg1, Coprs, Cox19, Cox7a2l, Crtap, Crym, Cryz, Ctdsp1, Cux1-ps1, Cwc27, Cx3cl1, Cxcl12, Cxcl16, Cxxc5, Cyb5a, Cycs, Dao, Dcxr, Dek, Dio1, Dock8, Dram2,
Dus1l, Dusp7, Egf, Ehd1, Eln, Emc10, Ephx2, Eps8, Espn, Ezr, Fads1, Fahd1, Fat1, Fbln5, Fbxo9, Fbxw5, Fhl2, Fibp, Flna, Folr1, Fos, Fxyd2, G0s2, Galnt11, Gatm,
Gclc, Gdi2, Glb1, Glmp, Gng13, Gpm6a, Grhpr, Grn, Gstp1, Gstt3, Gucy1b2, Haao, Hao2, Hexa, Hmga2, Hmgn1, Hnmt, Hoga1, Hpn, Hsbp1, Hsd11b2, Hspa8, Iah1, Id3, Igfbp2,
Igfbp5, Igsf11, Il33, Ing4, Inmt, Kcna2, Khk, Kiaa1191, Kifc1, Kmo, Kmt5a, Krt7, Lactb2, Lgals3bp, LOC100125365, LOC100910973, LOC302085, LOC690109, Lrp2, Lrpap1, Ltbp4, Lyz2, Maf, Maf1, Marchf6,
Marcks, Mbd3, Me1, Mgat4b, Micos10, Mpc1, Mrpl28, Mrpl52, Msmo1, Mvd, Myh9, Ncbp1, Nedd4, Nedd8, Nfib, Nid2, Nlgn2, Nme3, Npc2, Nptxr, Nrep, Nudt16l1, Osgin1, Pabir1, Palm2akap2,
Papss1, Pccb, Pcolce, Pfdn1, Pfdn5, Pitpnb, Pkig, Plac8, Plbd2, Pllp, Ppp1cc, Prc1, Prkra, Prlr, Prodh2, Prph, Prss8, Psmb3, Psme1, Psph, Ptcd3, PTHR1, Rab29, Ranbp1, Rbp1,
Rida, Rnaset2, Rnf5, Rpl12, Rpl39, Rpl6, Rps15, Rps17, Rpsa, Rreb1, RT1-Da, Rufy3, S100a16, S100a4, Sc5d, Scnm1, Scoc, Selenof, Sert1, Sf3b2, Sfrp2, Sft2d1, Sft2d2, Slc22a1, Slc22a12,
Slc22a18, Slc22a2, Slc25a30, Slc39a8, Slc3a1, Slc7a12, Slco1a1, Slco1a8, Smad5, Snrpb, Snx6, Sod1, Sostdc1, Sox18, Sparc, Spats2, Spp2, Src, Ssr2, Stmn1, Sub1, Sumo3, Tacr1, Tagln2, Tardbp,
Tbca, Tff3, Tfrc, Thnsl2, Tln1, Tmem14c, Tmem183a, Tmem50a, Tnc, Tpcn1, Tram1, Trappc1, Trim35, Tubb4b, Tubb5, Txn1, Tyrobp, UGT1A6, Umod, Usp5, Uty, Wbp2, Zfp36l1, Zfp36l2
